Gene set: CPC004 HA1E 24H-triflupromazine hydrochloride-10.0
Species: Homo sapiens
Database: Enrichr library LINCS L1000 Chem Pert
Set type: genes differentially expressed after treatment with a drug or compound
Resource: https://clue.io/

Up-regulated or higher (96):
- DDX19A (DEAD-box helicase 19A)
- MACF1 (microtubule actin crosslinking factor 1)
- CEP76 (centrosomal protein 76)
- IFNGR1 (interferon gamma receptor 1)
- NPM1 (nucleophosmin 1)
- ADAM23 (ADAM metallopeptidase domain 23)
- ZWINT (ZW10 interacting kinetochore protein)
- ITGA7 (integrin subunit alpha 7)
- MACO1 (macoilin 1)
- ABCE1 (ATP binding cassette subfamily E member 1)
- ATF5 (activating transcription factor 5)
- GNB5 (G protein subunit beta 5)
- CCDC144A (coiled-coil domain containing 144A)
- AHR (aryl hydrocarbon receptor)
- CDK2 (cyclin dependent kinase 2)
- ITPK1 (inositol-tetrakisphosphate 1-kinase)
- GTF3C2 (general transcription factor IIIC subunit 2)
- RFC5 (replication factor C subunit 5)
- PRPF18 (pre-mRNA processing factor 18)
- STK10 (serine/threonine kinase 10)
- CDK4 (cyclin dependent kinase 4)
- CLPX (caseinolytic mitochondrial matrix peptidase chaperone subunit X)
- PTGES (prostaglandin E synthase)
- NR0B2 (nuclear receptor subfamily 0 group B member 2)
- DLGAP1 (DLG associated protein 1)
- PMAIP1 (phorbol-12-myristate-13-acetate-induced protein 1)
- HGF (hepatocyte growth factor)
- KLHL9 (kelch like family member 9)
- PTK2B (protein tyrosine kinase 2 beta)
- DPT (dermatopontin)
- DLGAP4 (DLG associated protein 4)
- GSTZ1 (glutathione S-transferase zeta 1)
- GMNN (geminin DNA replication inhibitor)
- ABL1 (ABL proto-oncogene 1, non-receptor tyrosine kinase)
- BTBD7 (BTB domain containing 7)
- FERMT2 (FERM domain containing kindlin 2)
- NOTCH1 (notch receptor 1)
- GSDME (gasdermin E)
- RUVBL1 (RuvB like AAA ATPase 1)
- APEH (acylaminoacyl-peptide hydrolase)
- NR0B1 (nuclear receptor subfamily 0 group B member 1)
- PLS1 (plastin 1)
- COMMD4 (COMM domain containing 4)
- NAXD (NAD(P)HX dehydratase)
- GYS1 (glycogen synthase 1)
- GPATCH1 (G-patch domain containing 1)
- HDAC6 (histone deacetylase 6)
- GABPB1 (GA binding protein transcription factor subunit beta 1)
- AP3S2 (adaptor related protein complex 3 subunit sigma 2)
- APOE (apolipoprotein E)
- GAL (galanin and GMAP prepropeptide)
- PSG3 (pregnancy specific beta-1-glycoprotein 3)
- DSG2 (desmoglein 2)
- ITGA2B (integrin subunit alpha 2b)
- CTSE (cathepsin E)
- BLCAP (BLCAP apoptosis inducing factor)
- ACSF2 (acyl-CoA synthetase family member 2)
- CACYBP (calcyclin binding protein)
- CASP6 (caspase 6)
- SMC1A (structural maintenance of chromosomes 1A)
- ARHGAP28 (Rho GTPase activating protein 28)
- CTF1 (cardiotrophin 1)
- AOX1 (aldehyde oxidase 1)
- FRS2 (fibroblast growth factor receptor substrate 2)
- CA12 (carbonic anhydrase 12)
- ACOT7 (acyl-CoA thioesterase 7)
- CBFA2T2 (CBFA2/RUNX1 partner transcriptional co-repressor 2)
- CXCL2 (C-X-C motif chemokine ligand 2)
- CNMD (chondromodulin)
- BAX (BCL2 associated X, apoptosis regulator)
- CLASP2 (cytoplasmic linker associated protein 2)
- ALG12 (ALG12 alpha-1,6-mannosyltransferase)
- CLCN7 (Cl-/H+ antiporter 7)
- AKR7A3 (aldo-keto reductase family 7 member A3)
- ACTL7A (actin like 7A)
- ALG8 (ALG8 alpha-1,3-glucosyltransferase)
- FOXM1 (forkhead box M1)
- FZD9 (frizzled class receptor 9)
- HUS1 (HUS1 checkpoint clamp component)
- ELP4 (elongator acetyltransferase complex subunit 4)
- BHLHE40 (basic helix-loop-helix family member e40)
- LMO4 (LIM domain only 4)
- DNAJC9 (DnaJ heat shock protein family (Hsp40) member C9)
- ALX3 (ALX homeobox 3)
- CRK (CRK proto-oncogene, adaptor protein)
- ADAMTS7 (ADAM metallopeptidase with thrombospondin type 1 motif 7)
- MSH6 (mutS homolog 6)
- CHRDL1 (chordin like 1)
- DTL (denticleless E3 ubiquitin protein ligase adapter)
- BATF (basic leucine zipper ATF-like transcription factor)
- CA4 (carbonic anhydrase 4)
- CBLL1 (Cbl proto-oncogene like 1)
- BTF3P11 (basic transcription factor 3 pseudogene 11)
- ETS2 (ETS proto-oncogene 2, transcription factor)
- HTR5A (5-hydroxytryptamine receptor 5A)
- RPL39L (ribosomal protein L39 like)

Down-regulated or lower (52):
- ADAM3A (ADAM metallopeptidase domain 3A (pseudogene))
- ADRB3 (adrenoceptor beta 3)
- ADSS2 (adenylosuccinate synthase 2)
- AKR1C3 (aldo-keto reductase family 1 member C3)
- AKT1 (AKT serine/threonine kinase 1)
- AP3D1 (adaptor related protein complex 3 subunit delta 1)
- APC2 (APC regulator of Wnt signaling pathway 2)
- ARID5B (AT-rich interaction domain 5B)
- ATP5MJ (ATP synthase membrane subunit j)
- ATP6V0E1 (ATPase H+ transporting V0 subunit e1)
- ATP9A (ATPase phospholipid transporting 9A)
- BAMBI (BMP and activin membrane bound inhibitor)
- BCLAF1 (BCL2 associated transcription factor 1)
- CASP1 (caspase 1)
- CCDC25 (coiled-coil domain containing 25)
- CDKN2D (cyclin dependent kinase inhibitor 2D)
- CEACAM5 (CEA cell adhesion molecule 5)
- CETN2 (centrin 2)
- CHD3 (chromodomain helicase DNA binding protein 3)
- CHD7 (chromodomain helicase DNA binding protein 7)
- CLDN7 (claudin 7)
- CLSTN1 (calsyntenin 1)
- COPZ2 (coat protein complex I subunit zeta 2)
- CST8 (cystatin 8)
- CTAG2 (cancer/testis antigen 2)
- CXCR3 (C-X-C motif chemokine receptor 3)
- ELK4 (ETS transcription factor ELK4)
- EVA1B (eva-1 homolog B)
- FLJ42627 (uncharacterized LOC645644)
- FMO2 (flavin containing dimethylaniline monoxygenase 2)
- GGCX (gamma-glutamyl carboxylase)
- GORASP2 (golgi reassembly stacking protein 2)
- HMGCS1 (3-hydroxy-3-methylglutaryl-CoA synthase 1)
- KCTD5 (potassium channel tetramerization domain containing 5)
- KLHL21 (kelch like family member 21)
- LRRC15 (leucine rich repeat containing 15)
- LSM14A (LSM14A mRNA processing body assembly factor)
- NALF2 (NALCN channel auxiliary factor 2)
- NOLC1 (nucleolar and coiled-body phosphoprotein 1)
- OR7C1 (olfactory receptor family 7 subfamily C member 1)
- RAI14 (retinoic acid induced 14)
- RETREG2 (reticulophagy regulator family member 2)
- REX1BD (required for excision 1-B domain containing)
- RGS2 (regulator of G protein signaling 2)
- STAMBP (STAM binding protein)
- STIMATE (STIM activating enhancer)
- TMCO1 (transmembrane and coiled-coil domains 1)
- TMEM97 (transmembrane protein 97)
- TSKU (tsukushi, small leucine rich proteoglycan)
- WNT7A (Wnt family member 7A)
- WSB2 (WD repeat and SOCS box containing 2)
- XBP1 (X-box binding protein 1)
